Organism: Homo sapiens
Source: Harmonizome dataset LINCS L1000 CMAP Signatures of Differentially Expressed Genes for Small Molecules
Set type: small molecule perturbation
Association: gene-small molecule associations by differential expression of gene following small molecule perturbation
Measurement: gene expression by L1000 assay

Increased expression (54):
- 1060P11.3
- AKAP12 (A-kinase anchoring protein 12)
- AREG (amphiregulin)
- ASAH1 (N-acylsphingosine amidohydrolase 1)
- ATF1 (activating transcription factor 1)
- CA12 (carbonic anhydrase 12)
- CCNA1 (cyclin A1)
- CCND2 (cyclin D2)
- CENPE (centromere protein E)
- CFI (complement factor I)
- CHPT1 (choline phosphotransferase 1)
- COTL1 (coactosin like F-actin binding protein 1)
- CPS1 (carbamoyl-phosphate synthase 1)
- CPVL (carboxypeptidase vitellogenic like)
- CTSB (cathepsin B)
- CXCL8 (C-X-C motif chemokine ligand 8)
- CYP1B1 (cytochrome P450 family 1 subfamily B member 1)
- DNAJC15 (DnaJ heat shock protein family (Hsp40) member C15)
- DUSP22 (dual specificity phosphatase 22)
- EXOSC4 (exosome component 4)
- FLRT3 (fibronectin leucine rich transmembrane protein 3)
- FOLR1 (folate receptor alpha)
- FOXO3 (forkhead box O3)
- GPX3 (glutathione peroxidase 3)
- HMOX1 (heme oxygenase 1)
- HSPA1A (heat shock protein family A (Hsp70) member 1A)
- ISOC1 (isochorismatase domain containing 1)
- KCNJ16 (potassium inwardly rectifying channel subfamily J member 16)
- LAMP1 (lysosome associated membrane protein 1)
- LPIN2 (lipin 2)
- ME1 (malic enzyme 1)
- MEGF9 (multiple EGF like domains 9)
- MSRA (methionine sulfoxide reductase A)
- NFATC3 (nuclear factor of activated T cells 3)
- NUP93 (nucleoporin 93)
- ODC1 (ornithine decarboxylase 1)
- PIN1 (peptidylprolyl cis/trans isomerase, NIMA-interacting 1)
- RAB11FIP2 (RAB11 family interacting protein 2)
- RAD23B (RAD23 nucleotide excision repair protein B)
- RAMP1 (receptor activity modifying protein 1)
- SLC16A4 (solute carrier family 16 member 4)
- SLC39A8 (solute carrier family 39 member 8)
- SLC4A4 (solute carrier family 4 member 4)
- SMAD3 (SMAD family member 3)
- SORD (sorbitol dehydrogenase)
- STAT1 (signal transducer and activator of transcription 1)
- STUB1 (STIP1 homology and U-box containing protein 1)
- TBL1X (transducin beta like 1 X-linked)
- TCIM (transcriptional and immune response regulator)
- TFF1 (trefoil factor 1)
- TSPAN8 (tetraspanin 8)
- UCHL1 (ubiquitin C-terminal hydrolase L1)
- VCAN (versican)
- ZMAT3 (zinc finger matrin-type 3)

Decreased expression (45):
RTN2, ENPP2, GNAS, ALAS1, CILP, NRN1, DLK1, CSTA, SEMA3C, CRABP1, NIBAN1, TCF4, ADH1B, AIM2, SNX7, CA2, FABP4, TNNT1, TPBG, CHGB, RNASE1, TFAP2A, TNFSF10, TNS3, MECOM,
COL6A1, CPB1, COL3A1, C2CD5, MMP2, DEPP1, RGS1, KRT81, UBE2J1, TDO2, CXCL13, XIST, RGCC, CAV1, FZD6, TWIST1, ADAMDEC1, HSD17B2, DPT, DNMT3A

Set: BRD-K59632282_-666_HEPG2_6.0_h_10.0_um
